# Transcriptome Uhrf1 Depletion Rael GSE136596 1

Organism: Homo sapiens
Source: Enrichr library RNAseq Automatic GEO Signatures Human
Set type: genes differentially expressed between conditions of a GEO RNA-seq study

Up-regulated or higher (250):
ADGRE5, NFKBIA, IGF2R, TRAF1, TNFSF10, HLA-E, SPPL2A, RASSF5, IFI16, IFIH1, CD70, CD74, TNFRSF14, RHOG, PTPN6, SAMD9L, CD84, HLA-A, DOP1A, PLEK, HLA-DRB3, NUS1, NAPSB, BST2, CD48,
APOBEC3G, ZMAT3, MYD88, ECE1, DTX3L, PSAP, PPP1R9B, NFKB2, IFI35, TNFAIP3, CTSS, ACTB, RUBCN, ADAR, XXBAC-BPG246D15.9, RUNX3, THEMIS2, MRPL39, ADAM19, COL9A2, ELOA, CD40, DUSP2, B2M, CD164,
SNX8, CCL3L3, SOD2, APOL6, RAB11FIP1, OAS1, LY6E, TCIRG1, RASSF2, IRF9, MYO1E, MSN, HLA-DQA1, MCL1, IRF8, PNPT1, N4BP1, SNX11, ST3GAL2, CLEC17A, USP15, CNP, CCL22, MARCKSL1, SLC43A3,
MCOLN2, UBE2Z, LSS, RNF213, CTNND1, CCL4L2, LGALS9, CSF2RB, MOB3A, IRF4, TAPBP, NUB1, EHD4, IER5, TRIM22, EPSTI1, WARS1, CHMP5, CALR, STAT3, SASH3, FNBP1, ARL5B, UGCG, PIK3AP1,
IL21R, MKNK2, ZNF267, BIRC3, HIVEP3, HELZ2, CD82, TNFRSF13C, TMEM120A, STAT5A, MFN1, CD83, CYBB, SETX, IFI44L, STAT2, CD86, COTL1, SAT1, SYNGR2, SP100, LAP3, UNC93B1, ISG15, HLA-B,
PML, TPM4, ARPC1B, TRAF4, RASGEF1B, SAMHD1, PTK2B, B3GNT2, NAPA, LYN, NBEAL2, GADD45B, AP1B1, RGS1, HLA-DQB1, RHOF, UBE2L6, POU2F2, RIGI, IFI30, HLA-DRA, BASP1, XRN1, GRN, EVL,
ZFP36L1, MYCBP2, TRIM25, STAT1, SAMD9, SHC1, TAP2, ITPR1, PPP1R15A, TYK2, PDIA3, JUNB, SLC5A6, ASAH1, PSMB9, CLEC16A, CD53, IL2RG, HSPA5, TRAFD1, FMNL3, ARHGAP17, VOPP1, SPIB, MYH9,
ZNFX1, CFLAR, CMTR1, MVP, CSK, RILPL2, WDFY1, PIK3CD, LAT2, MX1, IRF7, LCP1, CDC42SE1, TACC1, HYOU1, XAF1, FLNA, CD55, WDFY4, HLA-C, RAC2, SPTLC2, SQSTM1, STAG3, ATP1A1,
TFRC, NFAT5, SRGN, HSP90B1, MS4A1, CYLD, TLR7, C6orf62, FTH1, NT5C3A, NAMPT, SNX20, UBA7, FLNB, SLC39A1, CCL4, IRF1, JAK2, BAZ1A, PISD, PARP9, LGMN, ZFYVE26, TMSB4X, EIF2AK2,
HLA-DRB1, ATP6V0E1, HSH2D, UBC, PASK, MPEG1, ICAM1, LGALS3BP, ACSL1, RAB29, ISG20, TAP1, NFKB1, NFKBIE, GALNT10, NBN, IFIT3, RAB8B, MX2, REL, UBR4, EHD1, NLRC5, VASP, OAS2

Down-regulated or lower (250):
MAD2L1 RPL5 TKT EEF2 NUGGC MYBL1 CCNG2 E2F5 SEC62 RCSD1 H2AZ1 RPS4X RIMKLB TPX2 BRI3BP RBBP7 RPS6 NREP MRPS27 CYFIP2 SMC4 MSH6 LMO4 PCBP2 ATXN10
RPL14 MAZ SLC25A6 NUMA1 H2AZ2 PABPC1 CALM2 CDCA7L RPS17 HYCC1 MTHFD2 ZNF385B CAMK2D RPL22 TFDP1 EEF1B2 STMN1 RBBP4 RAD21 ANKRD36BP2 LSM14A EIF3E HMGB1 NFATC4 RPS8
SLC43A1 GOT2 RRM1 HMCES RPL3 SSRP1 OGFRL1 RIMS3 HMGB2 BLOC1S6 CKAP5 CDCA7 BACH2 GRK2 RNF187 TUBB UBE2J1 BMP7 DESI2 SETDB2 CAMLG RGS13 RPL11 NAP1L1 RPS24
EZR SBDS ATP1A3 CCNB2 PSAT1 BEST3 DYM TFDP2 GCSAM PELI1 GARS1 RPL7A SYK AICDA NSD2 CCNA2 FCRLA YBX1 STS TXNDC5 MFHAS1 RPS3 AFF2 DEPTOR TCL1A
RALGPS2 DHFR RMND5A EEF1A1 E2F1 XPOT PAICS CCNI MT-ATP6 EIF4B ZNF395 RASSF6 EMB ATF4 LTA4H PM20D2 PEX5 KIF21B ARHGAP11A DCK RPL12 CXCR4 GAPDH IRAG2 PRKAR2B
NDC1 PXK NCAPD2 SEPHS1 BCL6 MSI2 RPSA KIF22 EIF2AK3 BUB1B RPS14 ASPM RPS7 CDK1 EEF1G TAPT1 MYC RTN3 CD81 STRBP MEF2B FOXM1 LBR AVIL MME
PHF19 TOP2B MCM7 ARHGEF6 SHMT2 SERINC5 BTF3 IARS1 ALDH5A1 TOP2A MT-CO3 GINS2 IGHG3 RNF144B CKAP2 BTBD2 IPO5 CLSTN1 GPI EPRS1 RPL24 MCM6 RPLP0 MAT2A METAP2
RPL15 GPT2 RPS2 EIF3F MCM3 RPS5 IGHM PRDM15 SS18 RPL9P8 ASXL1 EIF3L PPIA QARS DUT PRC1 YARS1 EML6 RPS3A HMGN2 HMGA1 CBX5 KLHL2 ETS1 HNRNPA1
AHCY SMAD1 RACK1 MCM4 TCF3 SLC44A1 NEIL1 TPD52 ASNS LIG1 BZW2 JCHAIN IGHG1 SCD KANK2 NACA ELL3 HP1BP3 LRIG1 MAP4K5 RPL17 NPM1 RPL8 RPS18 RBFOX2
EIF4EBP2 SYVN1 SLC30A4 CCNG1 RFC3 RPL6 BCL7A RPL4 DNAJC10 AMMECR1 GGA2 RPS15A RPL7 WEE1 VAT1L SESN2 SEL1L3 FAM107B TMT1A SEC14L1 RSL24D1 SH2D1A RUBCNL HSPD1 CEP128

Study: GSE136596
